Gene list: Prestwick-689-5816
Species: Homo sapiens
Database: Harmonizome dataset CMAP Signatures of Differentially Expressed Genes for Small Molecules
Set type: small molecule perturbation
Association: gene-small molecule associations by differential expression of gene following small molecule perturbation
Measurement: gene expression by microarray

Increased expression (98):
- ABCB9 (ATP binding cassette subfamily B member 9)
- KMT5A (lysine methyltransferase 5A)
- PCDHB17P (protocadherin beta 17 pseudogene)
- SUGP1 (SURP and G-patch domain containing 1)
- CLN5 (CLN5 lysosomal BMP synthase)
- SYNGR3 (synaptogyrin 3)
- SLC7A1 (solute carrier family 7 member 1)
- NKX3-2 (NK3 homeobox 2)
- NEBL (nebulette)
- ABCC6 (ATP binding cassette subfamily C member 6)
- CHMP6 (charged multivesicular body protein 6)
- NDUFB7 (NADH:ubiquinone oxidoreductase subunit B7)
- TSPAN8 (tetraspanin 8)
- RAB31 (RAB31, member RAS oncogene family)
- AMPD3 (adenosine monophosphate deaminase 3)
- ZNF408 (zinc finger protein 408)
- ZNF747 (zinc finger protein 747)
- LILRB3 (leukocyte immunoglobulin like receptor B3)
- OR3A3 (olfactory receptor family 3 subfamily A member 3)
- AFDN (afadin, adherens junction formation factor)
- CDT1 (chromatin licensing and DNA replication factor 1)
- KIF5C (kinesin family member 5C)
- CA1 (carbonic anhydrase 1)
- FKBP15 (FKBP prolyl isomerase family member 15)
- FAM50B (family with sequence similarity 50 member B)
- SLC12A4 (solute carrier family 12 member 4)
- EMILIN2 (elastin microfibril interfacer 2)
- CTNS (cystinosin, lysosomal cystine transporter)
- SLC7A11 (solute carrier family 7 member 11)
- BTRC (beta-transducin repeat containing E3 ubiquitin protein ligase)
- UBTD1 (ubiquitin domain containing 1)
- PPP5C (protein phosphatase 5 catalytic subunit)
- KLHL20 (kelch like family member 20)
- KRT34 (keratin 34)
- CEP68 (centrosomal protein 68)
- B3GALT4 (beta-1,3-galactosyltransferase 4)
- GSK3A (glycogen synthase kinase 3 alpha)
- COL6A1 (collagen type VI alpha 1 chain)
- SIRPB1 (signal regulatory protein beta 1)
- SLC25A44 (solute carrier family 25 member 44)
- PCDHGB6 (protocadherin gamma subfamily B, 6)
- SSBP3 (single stranded DNA binding protein 3)
- ZCCHC14 (zinc finger CCHC-type containing 14)
- TSKU (tsukushi, small leucine rich proteoglycan)
- ARMC6 (armadillo repeat containing 6)
- CFAP45 (cilia and flagella associated protein 45)
- PPBP (pro-platelet basic protein)
- GPM6B (glycoprotein M6B)
- PEX6 (peroxisomal biogenesis factor 6)
- PAFAH1B1 (platelet activating factor acetylhydrolase 1b regulatory subunit 1)
- KRT17 (keratin 17)
- MMP16 (matrix metallopeptidase 16)
- LDLRAD4 (low density lipoprotein receptor class A domain containing 4)
- DHODH (dihydroorotate dehydrogenase (quinone))
- SLC23A2 (solute carrier family 23 member 2)
- OGFOD2 (2-oxoglutarate and iron dependent oxygenase domain containing 2)
- NR6A1 (nuclear receptor subfamily 6 group A member 1)
- FUT6 (fucosyltransferase 6)
- ID2B (inhibitor of DNA binding 2B (pseudogene))
- ITGB8 (integrin subunit beta 8)
- OPTN (optineurin)
- RIMBP2 (RIMS binding protein 2)
- PIGQ (phosphatidylinositol glycan anchor biosynthesis class Q)
- CCNT2 (cyclin T2)
- DPYSL3 (dihydropyrimidinase like 3)
- ASAP3 (ArfGAP with SH3 domain, ankyrin repeat and PH domain 3)
- AMFR (autocrine motility factor receptor)
- GPR137 (G protein-coupled receptor 137)
- SAMD4A (sterile alpha motif domain containing 4A)
- TINAGL1 (tubulointerstitial nephritis antigen like 1)
- ABCA3 (ATP binding cassette subfamily A member 3)
- TADA2A (transcriptional adaptor 2A)
- BEGAIN (brain enriched guanylate kinase associated)
- MTUS1 (microtubule associated scaffold protein 1)
- ASTN2 (astrotactin 2)
- MFSD6 (major facilitator superfamily domain containing 6)
- ETV7 (ETS variant transcription factor 7)
- ZNF571 (zinc finger protein 571)
- ALDOB (aldolase, fructose-bisphosphate B)
- FGFR4 (fibroblast growth factor receptor 4)
- IGLL1 (immunoglobulin lambda like polypeptide 1)
- FH (fumarate hydratase)
- SOS1 (SOS Ras/Rac guanine nucleotide exchange factor 1)
- TAGLN3 (transgelin 3)
- RNF122 (ring finger protein 122)
- RAB11B (RAB11B, member RAS oncogene family)
- CACFD1 (calcium channel flower domain containing 1)
- TMCC1 (transmembrane and coiled-coil domain family 1)
- MS4A6A (membrane spanning 4-domains A6A)
- MBL1P (mannose binding lectin 1, pseudogene)
- PAIP2B (poly(A) binding protein interacting protein 2B)
- SEMA4D (semaphorin 4D)
- PCYT2 (phosphate cytidylyltransferase 2, ethanolamine)
- NADK (NAD kinase)
- WIPF1 (WAS/WASL interacting protein family member 1)
- GABRA2 (gamma-aminobutyric acid type A receptor subunit alpha2)
- VPS41 (VPS41 subunit of HOPS complex)
- CRYBB2P1 (crystallin beta B2 pseudogene 1)

Decreased expression (98):
ACVR2B, AGPAT3, AKR1B1, ALPK1, ASB13, ATF7IP2, BAG4, BATF3, BEX1, BTBD2, CALCOCO1, CCNT1, CCS, CCZ1B, CHKB, COPG1, CYP7B1, DDX60, DEPTOR, DHDDS, DHRS11, DNAJC22, DNAL4, EMC6, ENTPD5,
EPPK1, FAM131A, FAM53B, FBXO46, FHOD1, FLCN, GID4, GINS4, GTF2H3, GUSBP3, H2AC17, H2BC4, HDAC4, HERC4, HIRA, HMOX1, IFT54, IL15RA, IL17RB, KIFC1, KIRREL1, KLC2, LAMB2, MAD1L1, MAGEF1,
MAP1S, MAP3K14, MED22, MGC12488, NINJ1, NRGN, NSD1, NT5C, OR7E156P, OR7E47P, PADI1, PAM16, PDE6C, PDIA3, PHLDA3, PIM2, PLCD1, PPP1R3C, PPT2, PRKAA2, PRR15L, PRRG4, PRSS2, RAB3A, RGL2,
RIGI, RIPK1, RNF19A, SCD5, SLC8B1, SNHG3, SNTA1, STBD1, STEAP4, STIM1, SUZ12P1, TEAD1, TKFC, TMEM209, TMEM212, UNKL, VASH2, XRCC2, ZBED8, ZNF385D, ZNF652, ZNF669, ZNHIT2
